# FARSA

Organism: Homo sapiens
Source: CM4AI KOLF21J CRISPRi Gene Perturbation Atlas, Harmonizome

Up-regulated genes (283):
CXCR5, VENTX, PXYLP1, DEGS2, GCNA, CRYGS, PBRM1, ERP29, ACTA2, TBX6, PLVAP, H4C12, DNAJC17, IRF9, RDH5, TNFSF11, SLC5A2, ATP1B3, DIO1, CPO, LCN1, ACOT6, C7, ARL11, ZNF555,
MANEAL, LETM2, THBS3, ZNF536, MGST3, CXCL6, COL9A2, ANKRD44, SPMIP2, PBXIP1, SLC9A9, GPX2, TTC39C, UBQLNL, BTN3A1, SMC1B, SBSPON, PDZRN4, CCL25, TMEM150B, AP5S1, HSPA12B, MUC12, DAO, CCDC43,
CLCNKA, TAX1BP3, KRTAP5-11, GPR137, PMP22, ZNF19, CLN3, C11orf52, CASKIN1, TMPPE, HAUS7, VAMP5, VSTM5, PYGM, CRISPLD2, SMIM10L2B, SLC22A8, LRRC39, SOST, COQ4, DSCC1, H2BC10, PLAC9, RELT, NBPF15,
MOCS3, NPIPA2, GRHL2, GDPGP1, DLK1, TTLL2, ADRA1D, MIP, POLR2J2, MRPL41, TMEM238L, PLAAT4, SLC24A4, CBARP, CACNB3, LHX1, NANOS3, SGSH, PPP1R37, TEDC1, TGFBR3L, CD164L2, RGPD6, KIRREL2, PABPC5,
HYAL1, DYNLT5, DNAI4, HTRA3, CHD5, SULT1A3, UBE2R2, HTR1B, IL2RG, GJC1, XCR1, EPSTI1, TRIM73, PLA2G10, RHOV, COLGALT2, FNDC1, BTBD17, HTR1E, MUCL3, GPR162, PDE2A, SLC2A13, HNRNPC, MMD2,
ENO4, LYG2, P2RX1, OXSM, TPBGL, JPT1, SLC44A3, GJB3, CFAP77, XPA, SPDYE10, PLXNA2, C1orf105, BMPR1A, CARD10, ASIC3, GALNT16, SHISAL1, INHBA, PEX11G, RGCC, MYL3, ARHGAP9, HERC6, CDHR4,
CFAP410, ABCC8, NPB, TMEM102, ONECUT2, ELMO3, STAT4, CHRM2, VWC2, DUSP28, IPO5, CHRNE, MMP28, KDM8, MYMX, PAQR7, LHFPL6, AIFM2, HERC5, AKNAD1, GATAD2A, CAP1, KLRB1, RABGGTA, NSG2,
CEL, CCNP, DDX43, FNBP1, INO80B, KLK8, SAPCD2, SUSD3, SEC14L6, MARCHF4, ACBD7, DNAJB7, MALRD1, NXPE1, MTHFD2, CLDN9, PKLR, CDPF1, CD160, FLVCR2, SLC35A3, MPZ, FAM50B, USP27X, FSIP1,
PLEKHB1, LRRC75B, GPRASP1, TENT5C, CES3, CYTIP, COL7A1, GRM7, TRIM9, CSPG4, HS6ST2, PLXNC1, ZNF518A, CPSF7, TMPRSS11F, TLR1, ATG9B, GNG11, RGPD8, SV2C, ZNF784, ARHGAP40, NTMT2, SPG21, EFNB1,
CYP4X1, CHST10, PKD1L2, HAVCR1, GPD1L, PRH1-TAS2R14, POU3F4, PLEKHD1, WNT2B, C6orf47, MAPRE3, SPATA2L, LRRC7, MBNL3, TOX2, PLXNA3, CXCR4, DYSF, CD101, DUSP26, NCCRP1, INMT, SYTL5, CRACR2A, MEPE,
FDXACB1, CTRL, S1PR5, HBEGF, SLC39A14, ATP6V1C2, CNDP1, CLPSL2, ERFE, ANKRD55, DLK2, FNDC8, SLC25A43, ESPNL, ACE, MS4A8, RHOG, PCDH15, ADPRH, H2BC21, BBS4, NPIPB2, SPI1, PCDH12, TSBP1,
GALC, NEURL1B, H2AZ1, MTMR9, BBOX1, ALDH1L1, ATAD2B, CFAP46
